Organism: Homo sapiens
Source: Harmonizome dataset LINCS L1000 CMAP Chemical Perturbation Consensus Signatures
Set type: small molecule perturbation
Association: gene-small molecule associations by differential expression of gene following small molecule perturbation
Measurement: gene expression by L1000 assay

Increased expression (205):
ARGLU1 INTS13 HEATR3 TEFM FASTKD1 ZCCHC4 LARS1 SYNJ2BP ARMC8 MLH3 PMS1 MINDY2 VPS13A PTCD3 GREM1 ACADM NDUFAF4 TIGAR EXOG OAS1 SNX24 NDUFAF7 TUBGCP4 NUBPL GLS
CRYBG3 RAB23 ARMC1 ZNF271P TEK STRN3 AMD1 WASF3 TSPAN12 RNGTT MOSPD2 RPE DET1 AASS STAT1 C9orf40 AP5M1 ARL5A MFF PLS1 THAP11 SDHAF3 CEP83 ABCB1 L2HGDH
CDYL DNAAF2 TAF4 SKIC3 SLC25A37 ERGIC2 DPP4 TCFL5 LDAH ZBED8 PAIP1 LCP2 RAD52 ZBTB1 MINDY3 KLHL23 EXO1 DHX15 PUM2 DLD SKP2 FER CHP2 TXNDC15 OGG1
TUBD1 RIC8B SAMD4A SEPTIN8 ADGRL2 COX11 NOC3L SLC4A4 FERRY3 TSFM ATP8A1 ZWILCH ERCC4 TIPIN TAAR3P TBC1D31 DNAJC24 PTPRD HIF1A MXRA8 IDH3A GATC YARS2 E2F8 RNF128
SETD3 PLIN4 DTWD1 SLC28A2 BMPR1A ABHD18 RAD54B PCLAF MRPL39 SPATA7 SCG5 RB1 HOXA10 CRBN TRIT1 ZMYND11 MSH3 KRIT1 TUBGCP5 HES1 AGPAT5 NDUFB3 ITFG1 DSN1 GRSF1
SUPT7L EFR3A MELK NHLRC2 ZNF197 UNG CNOT7 NTAQ1 SLC26A2 CREB1 GALK2 HDGFL3 UGT2A3 SATB2 ATP5F1C PFDN1 TMEM260 EPB41L4B GIPC2 VPS13C PSIP1 CHRNA5 GABRR2 FAIM WWOX
ACYP1 NHERF4 MSANTD2 CENPI VEZT KLHL4 USP33 FAM114A2 PTPN11 SNHG20 BICD1 CCSER2 RPL23AP32 SUCLG2 SLC25A17 OGT PDSS1 MTERF3 PARG KCTD3 SLC25A46 ECHDC1 PPP1R12B ABHD17B SMIM8
BRCA1 NAALAD2 PPM1A PALS1 NSMCE4A SHQ1 HELLS FKTN ARSF CWH43 PTGDR2 PRPF39 ACE2 PKN2 CDH2 CNTLN TMEM165 CARMIL1 SNAPC3 TASOR2 WDR76 PNISR USP6NL PAWR ZC3H14
MRPL42 CASD1 PPP2R5C THSD7A IFI44L

Decreased expression (195):
TIMP1, KAT5, IL23A, EEF1A2, WDR13, GABBR2, HSPB3, RELA, SART1, SF3B2, TOM1, MPPED1, CKMT2, EFHD1, FTH1, RRBP1, BCKDHA, CBS, NINJ1, SREBF2, CDK16, TFE3, HCFC1, MNMIP1, ZNF408,
CCS, SNED1, PTPRU, SLC17A7, BSN, IFT122, NUDC, MYL2, SLC2A6, NUPR1, AZGP1, ARFGAP2, SPAG7, YIPF2, TCF25, ARF5, PELP1, MB, CHD3, NFIX, CEP131, SDC4, ISYNA1, GTF2H4, SQSTM1,
POLR3C, GPKOW, ACADVL, GNL2, MYOM1, GBF1, EDC4, KRT15, TNFRSF1B, PYGB, FGGY, MMP19, SCUBE2, DTNB, SLPI, IGFBP2, NRGN, HMGCL, FLII, DRAP1, ENO3, CUL7, CYTH2, SIPA1, SSTR4,
ALCAM, ARAF, PEA15, ADRM1, GMIP, CYP4F11, TFPT, FUZ, YIPF3, PLPPR1, CHERP, TRAPPC6A, MMP15, KIAA0319, RXRB, GPR107, SAFB, DPP3, STX4, DHX8, ABCF1, AP5Z1, ZXDC, ITIH3, CACFD1,
SCARB1, CDK5RAP2, AP2A2, DDX43, CD63, TJP3, SSR2, WDR62, TBCB, HDAC6, MYO5A, NFE2L1, ACP2, PHKG2, ZNF274, SPDEF, CYP26A1, HIPK2, GTF3C5, PSMD4, RPA2, FOXA1, SMARCB1, DHX38, CAMSAP1,
CST3, CTSD, CRYM, PLEKHA6, HMGA1, TCIRG1, POR, PRPF19, PLXNB1, GOLGA3, BAG6, SLC35C1, POLDIP3, SLC3A2, PLP2, CCDC22, CCNO, ZBTB48, PSMD13, KCNH1, PAK4, TNNC1, AARSD1, TNNT1, RNF25,
G6PD, MMP10, KHDRBS1, CA5B, INPPL1, TSSK1B, IQCE, TAGLN3, PRAF2, GOLGB1, TANC2, HSD17B3, SARS1, CLASRP, ZNF671, RBM10, TMED9, ST7, TBC1D13, HPX, TOLLIP, LCN1, PEX2, PACS1, FOSB,
ZNF460, NIT1, PLAAT1, FUS, CARS1, CELSR2, S100G, CFD, PRR14L, AUP1, KRT14, KMT2B, SUPT5H, SLC9A8, CDK2AP2, TMPRSS4, TOR3A, NUDT3, TMEM214, GPC1

Gene set: BRD-K82539366
